# CRCGN009_HEPG2_24H:C18

Organism: Homo sapiens
Source: Harmonizome dataset Carcinogenome Chemical Perturbation Carcinogenicity Signatures
Set type: small molecule perturbation
Association: gene-small molecule perturbation associations by differential expression of gene following small molecule perturbation
Measurement: gene expression by L1000 assay

thioacetamide 1.26 um perturbation at 24 h in HEPG2 (Carcinogenome)

Increased expression (21):
- P4HTM (prolyl 4-hydroxylase, transmembrane)
- PFKL (phosphofructokinase, liver type)
- PPARG (peroxisome proliferator activated receptor gamma)
- MYLK (myosin light chain kinase)
- ABCC5 (ATP binding cassette subfamily C member 5)
- MAP7 (microtubule associated protein 7)
- ADRB2 (adrenoceptor beta 2)
- RPP38 (ribonuclease P/MRP subunit p38)
- NUDT9 (nudix hydrolase 9)
- C2CD2 (C2 calcium dependent domain containing 2)
- GATD3 (glutamine amidotransferase class 1 domain containing 3)
- SYNE2 (spectrin repeat containing nuclear envelope protein 2)
- TEX10 (testis expressed 10)
- PWP2 (PWP2 small subunit processome component)
- TIAM1 (TIAM Rac1 associated GEF 1)
- CEMIP2 (cell migration inducing hyaluronidase 2)
- RXYLT1 (ribitol xylosyltransferase 1)
- MRPL39 (mitochondrial ribosomal protein L39)
- LOC102724594 (U2 small nuclear RNA auxiliary factor 1 like 5)
- LPAR2 (lysophosphatidic acid receptor 2)
- EPHA3 (EPH receptor A3)

Decreased expression (15):
EGF, IARS2, HERPUD1, CCDC86, ST6GALNAC2, KDM3A, MAP4K4, SLC7A5, HSD17B11, TLCD3A, IDH1, SLC6A14, RPS5, ASAH1, PKIG
